Organism: Homo sapiens
Source: Harmonizome dataset Tahoe Therapeutics Tahoe 100M Perturbation Atlas
Set type: drug perturbation
Association: gene-drug perturbation associations by differential expression of gene following drug perturbation
Measurement: gene expression by RNA-seq

Increased expression (100):
NAMPT, ITGA2, GBE1, CANX, PLOD2, ITGA1, P4HA1, RBPJ, MKI67, SLC20A1, CD109, OGA, SPTBN1, SMYD3, FAM13A, AP3B1, ARRDC3, NUCKS1, POLR2A, NPM1, ARL6IP1, NPC1, B2M, DHRS3, PABPC1,
TXNIP, CLTC, FNDC3B, RO60, LIFR, CDCP1, CENPF, PTK2, YME1L1, NRIP1, PRELID2, XPO1, APP, SQSTM1, DSG2, ACBD3, TMEM156, SMOX, EYA1, FHIP1A, IRAK3, BNIP3, NEK7, KDM3A, BBX,
NIPBL, HPS3, CALM2, ACTR2, FBXL5, ANLN, KTN1, EGLN1, HNRNPU, TAS2R14, CALU, SECISBP2L, MARCHF6, MIS18BP1, MXI1, DENND4C, AFDN, SPATS2L, RTN4, SS18, ASPM, MAP3K5, ACSL3, PLAUR, ITPR2,
YWHAZ, HELZ, MAP3K2, TENT2, HIF1A, TPM3, ZFAND6, APLP2, TMEM123, NAP1L1, TPR, ADAM9, TAB2, CEP95, SGO2, SCAF11, ACSL4, TOR1AIP2, RAB8B, SNX13, PRRC2C, RNF145, FBXO32, AHR, INSIG2

Decreased expression (100):
EXT1 NRG1 VCL HMGA2 NTN4 SYT1 ATP2B1 ZSWIM6 PHLDA1 ARIH1 NRP1 TBC1D8 LOC102724023 PALLD KSR1 CDH11 PDLIM5 GRB10 HSPA5 RAB10 EGR1 AHRR FN1 AEBP2 SHB
RABGEF1 PITPNC1 VMP1 ACTG1 FHL2 RASAL2 NHS HERC4 NXN ZNF644 ABCA1 GAPDH NR3C1 GLIS3 ZCCHC7 FTH1 NCOA7 ARHGAP35 CLIP2 MRPS6 FOSB POTEF TOP1 INTS6 HIPK2
CTBP2 RAB31 VIM UBAP1 GNB1 MAP4K3 GLCCI1 FBXW11 COPA SLC38A2 RAB7A PTPRK AOPEP CDK13 RAI14 VCAN SEMA3A NFAT5 TJP1 CAMK1D FTL SMURF2 PLCB1 SMAD3 ABL2
MAP4 SIK3 DYRK1A LMNA ECE1 TFPI IL1R1 SIPA1L1 WDR59 CYP1B1 ANKRD28 AGPAT4 UBE2H NAV1 DNAH5 TTC19 GPATCH2L ERN1 BRD2 KCNQ5 SDC2 TNNC1 EIF4G3 DLG1 PTBP3

Set: Fingolimod (hydrochloride)_SW 900
Fingolimod (hydrochloride) perturbation in SW 900 cell line (Tahoe Therapeutics)
